Organism: Homo sapiens
Source: Harmonizome dataset Tahoe Therapeutics Tahoe 100M Perturbation Atlas
Set type: drug perturbation
Association: gene-drug perturbation associations by differential expression of gene following drug perturbation
Measurement: gene expression by RNA-seq

Increased expression (100):
PLOD2, NALF1, COL5A1, ABCA1, SLC12A8, ZNF841, MYH9, DST, FLNB, GBE1, FNDC3B, KLF7, ASPH, NAV2, DCBLD2, AHNAK, TRIO, UACA, PALM2AKAP2, SDK1, EGFR, COL7A1, CD44, PHACTR1, ZEB2,
PTPN1, MSN, TPM3, AKT3, MACF1, PRELID2, CCDC14, ETS1, SULF1, UBA6, RAD51B, LIMCH1, UBR4, SAMD4A, MYL6, CDC42BPA, ADARB1, SMAD3, RAPH1, LRMDA, MCL1, SIPA1L3, SBF2, ERBIN, ANKRD36,
AXL, MAML2, EXT1, RAI14, DYNC1H1, NRIP1, DOCK5, NAV1, FAT1, PICALM, ASAP1, FAM219A, VMP1, ATXN1, SFPQ, SEMA5A, AFAP1, RBMS3, ZBTB20, DIAPH3, STARD13, FNIP1, TPM1, PPFIBP1, NCOR2,
CREB1, IMMP2L, AKAP12, LAMC1, OSMR, AGAP1, FHIT, CDK19, LUZP1, GALNT18, TBC1D5, NIBAN2, DDAH1, RUNX1, GLIS3, PCBP2, WWOX, ATP13A3, HIVEP3, RPL3, NCBP1, ENO1, MYOF, JARID2, TRPC4

Decreased expression (100):
- GAPDH (glyceraldehyde-3-phosphate dehydrogenase)
- FTL (ferritin light chain)
- HLA-B (major histocompatibility complex, class I, B)
- HSPA5 (heat shock protein family A (Hsp70) member 5)
- MT2A (metallothionein 2A)
- HSP90B1 (heat shock protein 90 beta family member 1)
- DEK (DEK proto-oncogene)
- MARCKS (myristoylated alanine rich protein kinase C substrate)
- RPS6 (ribosomal protein S6)
- RPL35A (ribosomal protein L35a)
- TPT1 (tumor protein, translationally-controlled 1)
- B2M (beta-2-microglobulin)
- FTH1 (ferritin heavy chain 1)
- NDRG1 (N-myc downstream regulated 1)
- ADM (adrenomedullin)
- UGCG (UDP-glucose ceramide glucosyltransferase)
- TMSB10 (thymosin beta 10)
- MT1X (metallothionein 1X)
- PTMA (prothymosin alpha)
- IGFBP3 (insulin like growth factor binding protein 3)
- PDIA3 (protein disulfide isomerase family A member 3)
- GNAS (GNAS complex locus)
- CTSD (cathepsin D)
- PABPC1 (poly(A) binding protein cytoplasmic 1)
- LOC112694756 (uncharaterized LOC112694756)
- PGK1 (phosphoglycerate kinase 1)
- GOLGA4 (golgin A4)
- RPL12 (ribosomal protein L12)
- HMGB1 (high mobility group box 1)
- LDHA (lactate dehydrogenase A)
- ANXA2 (annexin A2)
- RPLP2 (ribosomal protein lateral stalk subunit P2)
- IFITM3 (interferon induced transmembrane protein 3)
- NUCKS1 (nuclear casein kinase and cyclin dependent kinase substrate 1)
- ERO1A (endoplasmic reticulum oxidoreductase 1 alpha)
- S100A10 (S100 calcium binding protein A10)
- WSB1 (WD repeat and SOCS box containing 1)
- HLA-E (major histocompatibility complex, class I, E)
- ARL6IP1 (ARL6 interacting reticulophagy regulator 1)
- VDAC1 (voltage dependent anion channel 1)
- HSP90AA1 (heat shock protein 90 alpha family class A member 1)
- EIF1 (eukaryotic translation initiation factor 1)
- CAVIN1 (caveolae associated protein 1)
- LMAN1 (lectin, mannose binding 1)
- HLA-A (major histocompatibility complex, class I, A)
- YWHAB (tyrosine 3-monooxygenase/tryptophan 5-monooxygenase activation protein beta)
- CXCL8 (C-X-C motif chemokine ligand 8)
- RPS13 (ribosomal protein S13)
- JUN (Jun proto-oncogene, AP-1 transcription factor subunit)
- TSC22D2 (TSC22 domain family member 2)
- UBC (ubiquitin C)
- RAD21 (RAD21 cohesin complex component)
- RPLP1 (ribosomal protein lateral stalk subunit P1)
- IER3 (immediate early response 3)
- CALR (calreticulin)
- TUBB (tubulin beta class I)
- RPL11 (ribosomal protein L11)
- SPAG9 (sperm associated antigen 9)
- RPS8 (ribosomal protein S8)
- MTDH (metadherin)
- SOD2 (superoxide dismutase 2)
- HMGB2 (high mobility group box 2)
- PFN1 (profilin 1)
- IFI6 (interferon alpha inducible protein 6)
- HSPH1 (heat shock protein family H (Hsp110) member 1)
- STAU1 (staufen double-stranded RNA binding protein 1)
- RPL35 (ribosomal protein L35)
- RPL8 (ribosomal protein L8)
- VIM (vimentin)
- CANX (calnexin)
- TAF1D (TATA-box binding protein associated factor, RNA polymerase I subunit D)
- RPL37 (ribosomal protein L37)
- MORF4L2 (mortality factor 4 like 2)
- FUS (FUS DNA/RNA binding protein)
- SERPINE1 (serpin family E member 1)
- MAP1LC3B (microtubule associated protein 1 light chain 3 beta)
- SF3B2 (splicing factor 3b subunit 2)
- RPL32 (ribosomal protein L32)
- WDR45B (WD repeat domain 45B)
- S100A6 (S100 calcium binding protein A6)
- SQSTM1 (sequestosome 1)
- RPL34 (ribosomal protein L34)
- LMNA (lamin A/C)
- RPL28 (ribosomal protein L28)
- ARF1 (ARF GTPase 1)
- HILPDA (hypoxia inducible lipid droplet associated)
- NOP58 (NOP58 ribonucleoprotein)
- RIOK3 (RIO kinase 3)
- SLC25A36 (solute carrier family 25 member 36)
- RPL27A (ribosomal protein L27a)
- RLF (RLF zinc finger)
- RAB7A (RAB7A, member RAS oncogene family)
- RPS19 (ribosomal protein S19)
- QKI (QKI, KH domain containing RNA binding)
- GNB1 (G protein subunit beta 1)
- DNAJA1 (DnaJ heat shock protein family (Hsp40) member A1)
- KPNB1 (karyopherin subunit beta 1)
- SEPTIN7 (septin 7)
- SCD (stearoyl-CoA desaturase)
- NUP58 (nucleoporin 58)

Set: Ivabradine (hydrochloride)_J82
Ivabradine (hydrochloride) perturbation in J82 cell line (Tahoe Therapeutics)
